LY 344864
Homo sapiens, Harmonizome dataset DeepCoverMOA Drug Mechanisms of Action

Link: https://pubchem.ncbi.nlm.nih.gov/compound/5311097
Set type: drug perturbation
Association: gene-small molecule associations by differential expression of gene following small molecule perturbation
Measurement: protein expression by mass spectrometry

High expression (99):
FAM161A, NR1D2, ZNF195, EIF5A2, IQSEC2, AEN, RPS13, ZNF543, AZGP1, ZNF76, IFITM3, RASSF3, LIMCH1, MRPL54, ARHGAP19, HNRNPA1, PLK1, PSRC1, EEF1G, DBI, CERS4, XTBD1, HMCES, RPL30, JPT1,
IMMT, PLGRKT, GATC, CDC20, PTTG1, RPL15, FANCM, ARPP19, CCDC138, HMGB2, CEP57, HOXA10, GTSE1, HSBP1, NBR1, TMBIM6, GPSM2, RPS15, APOLTP, MRFAP1, CABLES2, UBL5, UBQLN2, CCNE2, SPCS1,
DLGAP5, ADAMTS7, CCNB1, COX5A, ATP5F1D, DNMT1, RPL7A, WRAP73, ANLN, UBE2C, MRPL3, KCNK1, PRKX, HMGB1, BUB1, CDCA7, RBIS, CSNK2A2, SLC25A39, PMS2, ZNF91, MEF2D, ZWILCH, MIDN, HSDL1,
HSF2, TMSB10, ZBTB45, EMC10, SLC71A2, CCNB2, ZNF410, WDR19, TOPORS, SHANK2, CENPM, ZNF101, CD63, CENPE, NCOA4, ATP5PF, CDCA2, CKS2, LANCL3, FAM89A, PFDN5, RPL31, TAX1BP1, C5orf34

Low expression (99):
E2F7, CELSR3, ACTBL2, SNRNP27, ZDHHC18, ASAH1, OTC, CDC42, TUBAL3, NAAA, PPT1, TMC4, HOXA7, TGDS, PMFBP1, MLLT3, COL7A1, NDUFA11, ZC3H10, HIPK1, DOCK3, KLHDC2, ARSD, CPEB3, MYO15B,
MSRB2, HFE, KDF1, SPIN4, ALS2CL, EMP3, CCAR2, ZFP62, MARCKSL1, PLD1, DCBLD1, VPS26B, TNFRSF10B, METTL22, TSPAN15, TNFSF9, PFKFB4, QTGAL, TYMP, H1-0, SIDT2, HMOX1, YIPF1, TSC22D2, GPBP1L1,
CARD19, TICAM1, KDM4D, COL14A1, PHAF1, LAMP1, ADRM1, SCO1, ENPP5, VAMP8, COPE, MT-ND4, CCDC57, ABHD3, TOB2, SLC39A11, SERPINE1, ELAC1, LRP10, STARD3NL, PUS10, RCN1, TRIB3, RPGR, PITX2,
MARCKS, SNAP91, FBXL16, CLCN3, TCP11L1, PRKCSH, ANGPTL4, ADCY10, FTL, WDR24, ARL8A, UBE3B, COPA, SEMA3C, MBP, KLC1, DCLRE1B, TSPAN14, ADIPOR1, MAGOHB, MED12L, CDKN1B, ERO1B, ATP6V0C
